# LJP005 PC3 24H-pelitinib-3.33

Organism: Homo sapiens
Source: Enrichr library LINCS L1000 Chem Pert
Set type: genes differentially expressed after treatment with a drug or compound
Resource: https://clue.io/

Up-regulated or higher (40):
- AARS1 (alanyl-tRNA synthetase 1)
- ASNS (asparagine synthetase (glutamine-hydrolyzing))
- ASS1 (argininosuccinate synthase 1)
- ATF4 (activating transcription factor 4)
- BEX1 (brain expressed X-linked 1)
- CARS1 (cysteinyl-tRNA synthetase 1)
- CBS (cystathionine beta-synthase)
- CCDC92 (coiled-coil domain containing 92)
- CHAC1 (ChaC glutathione specific gamma-glutamylcyclotransferase 1)
- CMAHP (cytidine monophospho-N-acetylneuraminic acid hydroxylase, pseudogene)
- DDIT4 (DNA damage inducible transcript 4)
- FABP4 (fatty acid binding protein 4)
- FLI1 (Fli-1 proto-oncogene, ETS transcription factor)
- GPNMB (glycoprotein nmb)
- LPAR6 (lysophosphatidic acid receptor 6)
- LY96 (lymphocyte antigen 96)
- MARS1 (methionyl-tRNA synthetase 1)
- MTHFD2 (methylenetetrahydrofolate dehydrogenase (NADP+ dependent) 2, methenyltetrahydrofolate cyclohydrolase)
- NNMT (nicotinamide N-methyltransferase)
- NRN1 (neuritin 1)
- NUPR1 (nuclear protein 1, transcriptional regulator)
- PCK2 (phosphoenolpyruvate carboxykinase 2, mitochondrial)
- PHGDH (phosphoglycerate dehydrogenase)
- PMAIP1 (phorbol-12-myristate-13-acetate-induced protein 1)
- PRAF2 (PRA1 domain family member 2)
- PSAT1 (phosphoserine aminotransferase 1)
- RYBP (RING1 and YY1 binding protein)
- SARS1 (seryl-tRNA synthetase 1)
- SEL1L3 (SEL1L family member 3)
- SHMT2 (serine hydroxymethyltransferase 2)
- SLC1A4 (solute carrier family 1 member 4)
- SLC35F2 (solute carrier family 35 member F2)
- SLC7A11 (solute carrier family 7 member 11)
- SLC7A5 (solute carrier family 7 member 5)
- SOCS2 (suppressor of cytokine signaling 2)
- THBS2 (thrombospondin 2)
- TSC22D3 (TSC22 domain family member 3)
- VAV3 (vav guanine nucleotide exchange factor 3)
- XPOT (exportin for tRNA)
- YARS1 (tyrosyl-tRNA synthetase 1)

Down-regulated or lower (30):
ABCC5, ANXA3, BASP1, CCND2, CD24, CDC42, CKB, CXCL8, DNAJB6, DSG2, FGFR3, GAL, GSN, IGFBP3, IGFBP7, IL1B, KLK10, KLK11, KRT6B, MARCKSL1, NKX3-1, PI3, PRPF4, PRSS21, SLC16A3,
SOX9, SPTBN1, SRPX, TLE1, UBAP2
